CPC006 NCIH596 6H-geldanamycin-10.0
Homo sapiens, Enrichr library LINCS L1000 Chem Pert

Set type: genes differentially expressed after treatment with a drug or compound
Resource: https://clue.io/

Up-regulated or higher (62):
- PLSCR4 (phospholipid scramblase 4)
- TRAF5 (TNF receptor associated factor 5)
- CD40 (CD40 molecule)
- GAS2 (growth arrest specific 2)
- KDM4B (lysine demethylase 4B)
- SRPK3 (SRSF protein kinase 3)
- SLC38A7 (solute carrier family 38 member 7)
- PLXNB1 (plexin B1)
- SLC22A1 (solute carrier family 22 member 1)
- SLC30A10 (solute carrier family 30 member 10)
- NR0B2 (nuclear receptor subfamily 0 group B member 2)
- RFPL2 (ret finger protein like 2)
- SHTN1 (shootin 1)
- DICER1 (dicer 1, ribonuclease III)
- SPPL2B (signal peptide peptidase like 2B)
- ACTN2 (actinin alpha 2)
- BNIP3 (BCL2 interacting protein 3)
- PRKG1 (protein kinase cGMP-dependent 1)
- CEP68 (centrosomal protein 68)
- ATP6V1E1 (ATPase H+ transporting V1 subunit E1)
- ADAM18 (ADAM metallopeptidase domain 18)
- RNASEH2A (ribonuclease H2 subunit A)
- PLXDC1 (plexin domain containing 1)
- RPA2 (replication protein A2)
- PHGDH (phosphoglycerate dehydrogenase)
- IGFBP1 (insulin like growth factor binding protein 1)
- RPL31 (ribosomal protein L31)
- RAB27A (RAB27A, member RAS oncogene family)
- NR0B1 (nuclear receptor subfamily 0 group B member 1)
- SIKE1 (suppressor of IKBKE 1)
- MELK (maternal embryonic leucine zipper kinase)
- WASHC3 (WASH complex subunit 3)
- MIA2 (MIA SH3 domain ER export factor 2)
- CUL4B (cullin 4B)
- CYP2W1 (cytochrome P450 family 2 subfamily W member 1)
- RIMS2 (regulating synaptic membrane exocytosis 2)
- GDI2 (GDP dissociation inhibitor 2)
- DERA (deoxyribose-phosphate aldolase)
- RFX1 (regulatory factor X1)
- FASTKD1 (FASTK mitochondrial RNA regulator 1)
- FKBP4 (FKBP prolyl isomerase 4)
- CLU (clusterin)
- VCAM1 (vascular cell adhesion molecule 1)
- MROH9 (maestro heat like repeat family member 9)
- C5 (complement C5)
- OLFML2B (olfactomedin like 2B)
- LPGAT1 (lysophosphatidylglycerol acyltransferase 1)
- SLC29A1 (solute carrier family 29 member 1 (Augustine blood group))
- SRGN (serglycin)
- PLSCR2 (phospholipid scramblase 2)
- ENSA (endosulfine alpha)
- CBX1 (chromobox 1)
- CTDSP1 (CTD small phosphatase 1)
- NOX4 (NADPH oxidase 4)
- POLR3F (RNA polymerase III subunit F)
- PNKP (polynucleotide kinase 3'-phosphatase)
- ZNF586 (zinc finger protein 586)
- ADAM10 (ADAM metallopeptidase domain 10)
- CTDP1 (CTD phosphatase 1)
- DLX5 (distal-less homeobox 5)
- PPIA (peptidylprolyl isomerase A)
- SQLE (squalene epoxidase)

Down-regulated or lower (93):
PMP22, ALOX5AP, CD7, ALMS1, TGOLN2, COCH, MX2, COPS8, CCDC33, ALPL, AQP1, CD164, IL1R1, NRTN, KIR3DL1, DENR, APOOL, CAPNS1, ADCY9, HDC, ARHGAP19, HNRNPH2, COPS7B, CRADD, CAPRIN1,
CCDC40, AP1S1, PROM1, PSMA7, CHP2, ATXN2L, BMP7, PRAMEF11, BMP3, CRYGA, HEMK1, ATP6V1C1, MAPKBP1, LYST, PDE4A, GPAA1, DYRK1B, ATP1A1, BDH2, BET1, ERAP1, ASPH, CARMIL1, ARHGEF17, CRYGC,
LRP3, ATG12, ARHGAP22, BABAM2, CAPN9, ATP9A, FRZB, GJB3, CGREF1, ZNF148, ADAM17, EPHA3, BCS1L, DPT, CDC14B, NRF1, HDGFL3, TMED10, LARP1, GAL, CLPTM1, ITCH, AGL, BCL2, HS3ST3A1,
PRDM16, BRCA2, AMDHD2, ADI1, FGA, FMO2, FOXG1, KBTBD2, GYS1, RAB11FIP2, PRAMEF12, BCLAF1, ZSCAN12, AKR1C1, CHIC2, EID1, CDC42EP4, NUP188
